Myc Activation - 21 days mouse GSE4356 sample 754
Mus musculus, Enrichr library Gene Perturbations from GEO

Study: GSE4356
Set type: genes differentially expressed after knockdown, knockout, mutation or overexpression of the named gene
Resource: http://www.ncbi.nlm.nih.gov/geo/

Up-regulated or higher (303):
Pacrg, Lrrfip1, Cadps, Clk3, Med28, Mterf2, Csnk1e, Sqstm1, Sem1, Kdm3a, Mis18bp1, Oprl1, Slc9b2, Gmip, Ppy, Ccnb1, Lpp, D430019H16Rik, Gdf1, Ssb, Palm, Gc, Serpina1e, Ran, Rasa3,
Col3a1, Tubb3-ps1, Carm1, Mettl5, Eid1, Alas1, Hes6, Mtpn, BC023829, Sprr1a, Agt, Ccnb2, Ywhah, Gtf3c1, Ube2t, Sinhcaf, Kmt2e, Golim4, Lpin1, Stmn4, Sos2, Hycc2, Dpysl4, Lmo7, Fam120a,
Ctsl, Calm1, Peli1, Spsb1, Stam, Lgals1, Lrpprc, Cct8, Jmjd6, Ppp1cc, Maged2, Specc1, Mxi1, Actr6, Lrrc8a, Tspan4, Saa3, Tbp, Gtf2a2, Nop58, Fam216a, Ehmt2, Egr1, Cstb, Angel2,
Hdc, Zmym4, Rhob, Ptch1, Slc66a3, Serinc3, Api5, Pitpnm1, Pcid2, B4galnt1, Cdc20, Rab18, Fbxo21, Serpine2, Sptbn1, Igsf8, Septin10, Ndufa6, 2610005L07Rik, Tmod3, Prkar1a, Ndufa7, Stmn1, Vapb, Plekha5,
Slc6a15, Rbm38, Septin7, Nsg1, Dnaaf10, Zfp644, Cidea, Sf3b6, Ldb1, Plk4, Sf3b5, Klf10, Pdk1, Acta2, Gadd45b, Txndc16, Hmgcs1, Sp3, Rorc, Rogdi, Myef2, Nptn, Dpy30, Uchl1, Cacul1,
Gk, Txnip, Marcks, Strap, Basp1, Cks2, Tle1, Ccng2, Snrpe, Mia2, Ect2, Crnkl1, Pspc1, Ap3s1, Etfbkmt, Ndrg4, Tpm1, Tm7sf3, Tfdp1, Ugt1a10, Rhoq, Myt1, Ank3, Kmt2a, Txn1,
Rcn1, Mrpl35, Pld3, Klhl7, Cip2a, Foxo3, Grcc10, Nt5dc2, Hmgb2, Ube2d2a, Sh3bgrl, Mllt11, Pnpt1, Apbb1ip, Ankrd28, Fnbp4, Pnrc2, Hmgb3, Pno1, Marchf7, 2700099C18Rik, Dek, Top2b, Pdcd4, Ttc14,
Pls3, Prdx5, Ak1, Kdelr3, Pdcd2, Ndufab1, Comt, Ckap5, Nudt21, Serpina1a, Nup54, Serpina3n, Ca3, Serpina1b, Agfg1, Tuba1a, Pde1b, Xpo6, Rgs2, Glb1, Celf4, Strn3, Ube2g1, Marcksl1, Pfdn2,
Wdr55, Phldb1, Rtn1, Jpt1, S100a6, Ubl3, Npm1, D030029J20Rik, Dlk1, Ccnc, Smoc1, Psma5, Tnks2, Postn, Rad21, Pclo, Higd2a, Bzw2, Gnpnat1, Cck, Tcf12, Tsku, Ndufa9, Ptk2b, Gdap1,
Laptm4a, Glrx, Ilf2, Rnasek, Retreg1, Tagln, Dock7, Rufy3, Rpl13a, Dnm1, Btg1, Dab2ip, Arf1, Fabp7, Cited2, Pdk3, Dusp16, AI594671, Rac1, Bmi1, Calb1, Akr1c13, Jun, Dctn3, Pdap1,
Gm4354, Rab33a, Inpp5k, Acsl5, Cyp7b1, Ythdf3, Serpina1c, Cd81, App, Smc2, Elovl2, Arg1, Kl, Hmgb1, Inca1, Lpin2, Psmc6, Tomm7, Mcee, Fbp1, Arxes2, Bcap29, Utp4, Rbbp4, Smc4,
Ash1l, H2az1, Atl2, St6galnac5, Brca2, Sox4, Ptp4a1, Fxyd1, Uqcrc2, Bzw1, Ccng1, Lsm3, Cdca7l, Arhgap21, Ramp1, Glrx3, Btf3, Pnck, Rasal1, Psat1, Rpa3, Ank, Tbca, Hpca, Cxcl1,
Abcb1b, Slc37a4, Cox6b2

Down-regulated or lower (297):
Aifm1 Pigr Bbln Gbf1 Nucb2 Hspa1b Pdx1 Naa35 Cpsf3 Bckdhb Per2 Hsph1 Pradc1 Sycn Ext1 Rab24 Tspan33 Tbl2 Commd6 Mrps34 Frzb Try10 Selenbp2 Csnk1g2 Ogfod2
Atp6v0b Tmem150a Irf8 Ctsz Mydgf Slc1a4 Smarce1 Rad17 Prdx6b Ranbp9 Dusp12 Fxn Papss2 Tom1 Cct4 Abcc8 Prrg2 Eef2 Pprc1 Iglc2 Prss2 Mtch2 Dusp11 Creld2 H2-Eb1
Fkbp11 AI413582 Xbp1 Odc1 Cel Mien1 Fkbp1b Pomgnt1 Fam151a Smap1 Coch Mx1 Ggt1 G6pc2 Dmbt1 4833439L19Rik Prmt1 Slc22a23 Igha Ctla2a Coil Ifi211 Traf1 Ctrb1 Bltp2
Nars1 Ptprf Hspa8 Tff2 Rasip1 Try5 Pigk Cacnb3 Rnase1 Wsb2 Jchain Coq9 Tgtp1 Slc41a1 Spred2 Il1r1 Klk1 Elavl1 Tesk1 Fhdc1 Cfap68 Ifi47 Pon2 Clasrp Mroh1
Ocel1 Kyat3 Tmem229b Dscaml1 Parp8 Rbm10 Klk1b22 Ablim1 Smarca2 Gadd45g Dap St6gal1 Atp6ap2 Uqcc2 Pik3c3 Irf3 Fabp3 Klk1b5 Pcsk1 Icam2 Tradd Nrp1 Tmed3 Ninj1 Parp6
Emcn Ergic2 Tada1 Eif2s3y Ubxn4 Shisa5 Rrp7a Col7a1 Tmem205 Dennd4c Vps16 Ddt Xlr3b Cuzd1 Fkbp4 Rasd1 Hspe1 Vil1 Prss3b Ik Hnrnph3 Ift20 Il11ra3 Cela1 Chchd10
Copz2 Tbpl1 Nabp1 Ptprcap Col13a1 Gimap1 Igkv6-23 Gnmt Arhgef5 Dohh Sec61a1 Hspa1a Pltp Ints3 Pxk H1f2 Snhg11 Tars1 Ppp1r1a Crcp Nde1 Pex2 A4galt Rpl7l1 Cela2a
Ptpn6 Fut8 Kazald1 Nid2 Nupr1 Aass Nrtn Dynll2 Ogdh Thap7 Trp53inp2 Oxct1 Cd72 Thrsp AU020206 Stat1 Rrbp1 H2-Ab1 U2af1l4 Ptrh1 Nkain1 Prkd1 Arl6ip4 Ccl5 Mrpl4
Rpl21 Spock2 Fah Manf Mt2 Gorasp2 Dnajb11 Ccdc28b Cstf3 Sra1 Psen2 Wars1 Gcat Igkc Gstk1 Mt1 Ctrl Ces1d F11r Uqcr11 Sumf1 Dnase1l2 Afg3l1 Fam98a Dnajb1
Cd79b Dus1l Smim1 Vma22 Amy2a5 Selenot Prom1 Gatm Gga2 Cd24a Adora1 Baiap2l1 Pnliprp2 Dnajb2 Adipor2 Entr1 Nr4a1 Fhod3 Ece1 Mcfd2 Mrpl23 Defb1 Slc35b1 STXBP3A Arfgap3
Ldlr Zg16 Prdx6 Nr1h3 Osmr Uggt1 Tie1 LOC433053 Dph5 Bex1 Vegfa S100a8 Phb1 Gmppb Gimap4 Bcat2 Mars1 Uba5 Cerk Amy2a4 Lamb2 Tmem50b Ubxn8 Cyfip2 Th
2510039O18Rik Trappc1 Nup93 Anxa11 Dio1 Fkbp2 Ero1b Tek Mrpl28 Samm50 Slc2a2 Esrp1 Pdgfa Pdia6 Pnliprp1 AI118078 Agpat3 Zfp612 Adsl Nit1 Commd7 Serpinb6a
